Gene list: LJP006 MCF7 24H-nintedanib-10
Species: Homo sapiens
Database: Enrichr library LINCS L1000 Chem Pert
Set type: genes differentially expressed after treatment with a drug or compound
Resource: https://clue.io/

Up-regulated or higher (132):
- ABCC5 (ATP binding cassette subfamily C member 5)
- ABCG2 (ATP binding cassette subfamily G member 2 (JR blood group))
- AKAP12 (A-kinase anchoring protein 12)
- AKR1C3 (aldo-keto reductase family 1 member C3)
- ALDOC (aldolase, fructose-bisphosphate C)
- ANXA1 (annexin A1)
- ANXA3 (annexin A3)
- APOD (apolipoprotein D)
- ARG2 (arginase 2)
- ARL6IP5 (ARF like GTPase 6 interacting protein 5)
- BTG1 (BTG anti-proliferation factor 1)
- BTN3A2 (butyrophilin subfamily 3 member A2)
- C3 (complement C3)
- CALD1 (caldesmon 1)
- CASP7 (caspase 7)
- CAV1 (caveolin 1)
- CD163 (CD163 molecule)
- CD44 (CD44 molecule (IN blood group))
- CDH3 (cadherin 3)
- CHN1 (chimerin 1)
- CLGN (calmegin)
- COL1A1 (collagen type I alpha 1 chain)
- CP (ceruloplasmin)
- CSRP2 (cysteine and glycine rich protein 2)
- CTSL (cathepsin L)
- DDIT4 (DNA damage inducible transcript 4)
- DHRS3 (dehydrogenase/reductase 3)
- DHRS7 (dehydrogenase/reductase 7)
- DNAJC12 (DnaJ heat shock protein family (Hsp40) member C12)
- DRAM1 (DNA damage regulated autophagy modulator 1)
- DSC3 (desmocollin 3)
- DSG3 (desmoglein 3)
- E2F2 (E2F transcription factor 2)
- EDN3 (endothelin 3)
- ELOVL6 (ELOVL fatty acid elongase 6)
- ENO2 (enolase 2)
- EPS8 (EGFR pathway substrate 8, signaling adaptor)
- FADS1 (fatty acid desaturase 1)
- FADS2 (fatty acid desaturase 2)
- FDFT1 (farnesyl-diphosphate farnesyltransferase 1)
- FDPS (farnesyl diphosphate synthase)
- FOXO4 (forkhead box O4)
- FXYD2 (FXYD domain containing ion transport regulator 2)
- FXYD3 (FXYD domain containing ion transport regulator 3)
- GABARAPL1 (GABA type A receptor associated protein like 1)
- GABRP (gamma-aminobutyric acid type A receptor subunit pi)
- GBP2 (guanylate binding protein 2)
- GLRX (glutaredoxin)
- GSTA4 (glutathione S-transferase alpha 4)
- H2AC6 (H2A clustered histone 6)
- H2BC5 (H2B clustered histone 5)
- HLA-E (major histocompatibility complex, class I, E)
- HMGCR (3-hydroxy-3-methylglutaryl-CoA reductase)
- HMGCS1 (3-hydroxy-3-methylglutaryl-CoA synthase 1)
- HSD17B11 (hydroxysteroid 17-beta dehydrogenase 11)
- HSPA2 (heat shock protein family A (Hsp70) member 2)
- IER3 (immediate early response 3)
- IFITM1 (interferon induced transmembrane protein 1)
- IGFBP6 (insulin like growth factor binding protein 6)
- IL32 (interleukin 32)
- ITGB4 (integrin subunit beta 4)
- KRT14 (keratin 14)
- KRT5 (keratin 5)
- LAMP2 (lysosome associated membrane protein 2)
- LDLR (low density lipoprotein receptor)
- LGALS1 (galectin 1)
- LXN (latexin)
- MAOA (monoamine oxidase A)
- MFAP5 (microfibril associated protein 5)
- MGST3 (microsomal glutathione S-transferase 3)
- MID1 (midline 1)
- MINDY1 (MINDY lysine 48 deubiquitinase 1)
- MLLT11 (MLLT11 transcription factor 7 cofactor)
- MMP7 (matrix metallopeptidase 7)
- MSMO1 (methylsterol monooxygenase 1)
- MTMR11 (myotubularin related protein 11)
- MXI1 (MAX interactor 1, dimerization protein)
- NAV2 (neuron navigator 2)
- NEU1 (neuraminidase 1)
- NTS (neurotensin)
- NUCB2 (nucleobindin 2)
- NUPR1 (nuclear protein 1, transcriptional regulator)
- OLFM4 (olfactomedin 4)
- ORAI3 (ORAI calcium release-activated calcium modulator 3)
- PAM (peptidylglycine alpha-amidating monooxygenase)
- PDLIM5 (PDZ and LIM domain 5)
- PFKM (phosphofructokinase, muscle)
- PGM1 (phosphoglucomutase 1)
- PHGDH (phosphoglycerate dehydrogenase)
- PIK3IP1 (phosphoinositide-3-kinase interacting protein 1)
- PLEKHB1 (pleckstrin homology domain containing B1)
- PLS1 (plastin 1)
- PNMA2 (PNMA family member 2)
- PPIC (peptidylprolyl isomerase C)
- PRAME (PRAME nuclear receptor transcriptional regulator)
- PROM1 (prominin 1)
- PROS1 (protein S)
- PTEN (phosphatase and tensin homolog)
- RAB29 (RAB29, member RAS oncogene family)
- RAB9A (RAB9A, member RAS oncogene family)
- RARRES1 (retinoic acid receptor responder 1)
- RHOQ (ras homolog family member Q)
- SAT1 (spermidine/spermine N1-acetyltransferase 1)
- SC5D (sterol-C5-desaturase)
- SCD (stearoyl-CoA desaturase)
- SCPEP1 (serine carboxypeptidase 1)
- SERPINB5 (serpin family B member 5)
- SERPING1 (serpin family G member 1)
- SFN (stratifin)
- SFRP1 (secreted frizzled related protein 1)
- SH3BGRL (SH3 domain binding glutamate rich protein like)
- SKAP2 (src kinase associated phosphoprotein 2)
- SLC6A14 (solute carrier family 6 member 14)
- SQLE (squalene epoxidase)
- STK26 (serine/threonine kinase 26)
- STOM (stomatin)
- STXBP1 (syntaxin binding protein 1)
- SYNM (synemin)
- TFPI (tissue factor pathway inhibitor)
- TMT1A (thiol methyltransferase 1A)
- TNFSF10 (TNF superfamily member 10)
- TRD (T cell receptor delta locus)
- TRDV3 (T cell receptor delta variable 3)
- TRIM2 (tripartite motif containing 2)
- TRIM29 (tripartite motif containing 29)
- TSC22D1 (TSC22 domain family member 1)
- TSPAN6 (tetraspanin 6)
- TUBA1A (tubulin alpha 1a)
- UBE2L6 (ubiquitin conjugating enzyme E2 L6)
- VAT1 (vesicle amine transport 1)
- VPS13C (vacuolar protein sorting 13 homolog C)
- VWA5A (von Willebrand factor A domain containing 5A)

Down-regulated or lower (54):
- BMP2 (bone morphogenetic protein 2)
- BRCA1 (BRCA1 DNA repair associated)
- CCNA2 (cyclin A2)
- CCND1 (cyclin D1)
- CCNE2 (cyclin E2)
- CDC25A (cell division cycle 25A)
- CDCA4 (cell division cycle associated 4)
- CKB (creatine kinase B)
- COL6A1 (collagen type VI alpha 1 chain)
- DLK1 (delta like non-canonical Notch ligand 1)
- DTL (denticleless E3 ubiquitin protein ligase adapter)
- EGR2 (early growth response 2)
- EGR3 (early growth response 3)
- EREG (epiregulin)
- FCN1 (ficolin 1)
- FGFR3 (fibroblast growth factor receptor 3)
- G0S2 (G0/G1 switch 2)
- GINS1 (GINS complex subunit 1)
- GINS2 (GINS complex subunit 2)
- GRWD1 (glutamate rich WD repeat containing 1)
- HNRNPAB (heterogeneous nuclear ribonucleoprotein A/B)
- HSPH1 (heat shock protein family H (Hsp110) member 1)
- ICAM3 (intercellular adhesion molecule 3)
- IGHMBP2 (immunoglobulin mu DNA binding protein 2)
- IL1B (interleukin 1 beta)
- IRX5 (iroquois homeobox 5)
- LAGE3 (L antigen family member 3)
- MCM4 (minichromosome maintenance complex component 4)
- MCM5 (minichromosome maintenance complex component 5)
- MRTO4 (MRT4 homolog, ribosome maturation factor)
- MYBL1 (MYB proto-oncogene like 1)
- MYBL2 (MYB proto-oncogene like 2)
- MYCBP (MYC binding protein)
- NAT1 (N-acetyltransferase 1)
- NAV3 (neuron navigator 3)
- NET1 (neuroepithelial cell transforming 1)
- NOLC1 (nucleolar and coiled-body phosphoprotein 1)
- NRIP1 (nuclear receptor interacting protein 1)
- ODC1 (ornithine decarboxylase 1)
- POLE2 (DNA polymerase epsilon 2, accessory subunit)
- PPIF (peptidylprolyl isomerase F)
- PPP1R14B (protein phosphatase 1 regulatory inhibitor subunit 14B)
- PRKCD (protein kinase C delta)
- PUS7 (pseudouridine synthase 7)
- PYCR1 (pyrroline-5-carboxylate reductase 1)
- QKI (QKI, KH domain containing RNA binding)
- RANBP1 (RAN binding protein 1)
- RFC2 (replication factor C subunit 2)
- RPS4Y1 (ribosomal protein S4 Y-linked 1)
- RRS1 (regulator of ribosome synthesis 1)
- SPATS2L (spermatogenesis associated serine rich 2 like)
- SRM (spermidine synthase)
- USP7 (ubiquitin specific peptidase 7)
- YTHDF1 (YTH N6-methyladenosine RNA binding protein F1)
